Gene set: TREML2
Species: Homo sapiens
Database: Harmonizome dataset LINCS L1000 CMAP CRISPR Knockout Consensus Signatures
Description: triggering receptor expressed on myeloid cells-like 2. TREML2 is located in a gene cluster on chromosome 6 with the single Ig variable (IgV) domain activating receptors TREM1 (MIM 605085) and TREM2 (MIM 605086), but it has distinct structural and functional properties (Allcock et al., 2003 [PubMed 12645956]).[supplied by OMIM, Mar 2008] (NCBI Entrez Gene Database, 79865)
Link: https://ncbi.nlm.nih.gov/gene/79865
Set type: gene perturbation
Association: gene-gene associations by differential expression of gene A following perturbation of gene B
Measurement: gene expression by L1000 assay

Increased expression (250):
GAPDH, MBD1, ALDH1A2, GREB1, ALCAM, OLFM4, PLAT, ASRGL1, LGALS1, MT1E, DEFB1, LSM5, SORL1, CXCL12, GLOD4, JCHAIN, CLEC11A, SCG5, NAT1, C7, IGF1, ITGA4, SCNN1A, WT1, AKR7A2,
CCND2, MSLN, TUBA1A, BCHE, COL14A1, ARID4A, RNF144A, CLCA1, TFF3, CEP15, LCN2, ALDH1A1, CPOX, EEF1D, TFPI2, MTUS1, ZBTB20, HBB, SRPX, IFI6, IMPDH2, CD200, SFRP1, CDC20, EPHB2,
DES, GULP1, DEFA6, REG3A, NPIPB3, ARL3, TCF21, ERLIN2, ATP5MC2, PUF60, MT1F, GLB1L2, SLC4A4, TADA2A, VCAN, TBL1XR1, PLN, RARRES1, SERPINB6, FGL1, SPAG16, TMX4, POLE2, CHN2, FEZ1,
MT1G, UBR7, TMSB15A, AKR7A3, CASP10, PCTP, MUC16, THYN1, ECI2, HMGB3, MUC2, MAP2K6, ITM2C, STEAP1, HELLS, CXCL6, SLC44A4, CDH2, ZNF516, MATN2, DPYD, FABP1, PRDX2, SPON1, GRAMD1C,
MT1HL1, MT1H, SNCA, FAM111A, NR2F2, SYT1, SPINK1, NLGN4X, DCXR, WFDC2, KCTD12, HAL, FZD6, PPP3CA, COL4A5, ACAT1, LGALS13, PRKDC, NBL1, PDCD4, CHRDL1, ADH1C, CCNF, SOX17, GCA,
IGFBP2, ALDH1A3, PDE8A, LANCL1, SPARC, NES, RPL13, AGTR1, ESR1, RUVBL1, NAAA, TST, DLGAP5, COL4A6, HYOU1, MAB21L2, EGR3, GINS2, PBX1, ADAT1, EDN3, TCIM, CDKN2C, NDN, CEACAM5,
KANK2, FAM171A1, NOTCH2NLA, THBS1, NID1, ADGRG6, DEFA5, DIAPH2, CEP170, HADHA, DPYSL3, XRCC5, MLPH, ABCA8, ATRAID, CCNB1, SRGN, ACP3, GREM1, RPS5, HMMR, CDC42EP3, CCL21, HOXB6, PRKCB,
ALDOC, ADO, ACSM3, DPY19L4, MYH10, DHTKD1, LMCD1, PRIM1, ZBTB18, REG1B, RNF125, DNALI1, MUC4, SMC1A, F2R, AKT3, ESD, SPON2, YTHDF3, TSPYL5, AMFR, CPS1, AKR1B1, GSS, NTS,
DNAJC12, MYO5C, STK10, JPT1, SLC39A8, EMILIN1, OGN, CNOT9, RUFY3, DMBT1, ARMCX2, KLK8, PRR5L, TMEM100, FGFR1, CLDND1, CNN1, ANPEP, NEIL3, DDHD2, ZCCHC24, ABCB1, MKI67, RASSF2, L1TD1,
SMTN, LEFTY1, GOLM1, CLIC5, FANCL, VEZF1, NR3C2, MT2A, ITGB3, TMEM14B, ATP8B1, PRKAR1A, DPT, MOXD1, SPC25, TMEM231, RPS6KA2, AP2B1, MMRN1, PCGF2, HNRNPL, GTF2H2B, RBM3, GUSBP3, MDK

Decreased expression (249):
KRT17, KRT14, CDH3, S100A8, SERPINB5, TIMM22, KRT16, LTF, S100A2, PERP, CHI3L1, CXCL9, SLC38A1, PPL, AUTS2, S100A9, ADM, GADD45A, MAP7, TM4SF1, LYPD3, MET, GPRC5A, KANK1, KRT5,
STC2, ZIC1, AQP3, SLC2A1, TRIM29, SLPI, LOX, KRT6A, POSTN, DSP, CXCL10, SERPING1, INHBB, KRT6B, H1-2, MMP9, AK1, AIM2, SPRR1B, RND3, GBP2, TIMP3, BASP1, S100A7, CD9,
HK2, PMP22, TMEM45A, TNFSF10, KRT15, LIMCH1, PHACTR2, EPS8L2, NUPR1, AZGP1, DSG3, CITED2, PXDC1, EMP1, CTSZ, KLF9, HSPA1A, TGFB1, DNAJA3, SLCO4A1, CXCL11, AMDHD2, PLS3, SLC1A3, CP,
JUNB, TUFT1, SPRR2B, PTK2, DOCK9, FTH1, SOX9, GBP1, COXFA4L2, SPRR1A, TP63, DEPP1, TFRC, DNAJA1, USP7, IDO1, P3H2, CYB5A, RGCC, DNAJC2, RBM34, MIR22HG, RTN2, MTCL1, SPRR3,
MYO6, TNFRSF12A, PLBD1, CLTB, CXCL13, NDRG1, CHI3L2, PGGHG, PLPPR4, AKR1C2, TUBA4A, PI3, TYMP, RFTN1, ANGPT1, CTSD, EZR, KRT7, PHLDA2, HTRA1, TPM4, HMOX1, CHST2, LAMB3, TPD52L1,
KLF2, ID3, FOXD1, ANXA10, CYP26B1, MAPK6, S100P, H2BC12, SIK1, TENT5A, JAG1, TCTA, PSCA, FOLR1, TPSAB1, SNAI2, PTK2B, GPX3, CSTB, RABGAP1, MLLT3, ZNF91, CD163, ANOS1, TAGLN,
CEACAM6, TSPO, KRT13, ACTN4, SLC7A5, ABCG1, TACSTD2, CD14, VSIG4, EFHD1, CD59, TBC1D9, ABLIM1, SLC31A2, MYH9, VSNL1, ABCC3, KIF5B, ATP6V1G1, ORM1, DDA1, FNDC3B, FHL2, SFN, CSRP2,
HSPH1, HSPB8, SOWAHC, HSPB1, HDDC2, CACNA1A, H2BC5, KRAS, GPNMB, DRAM1, IKBKE, ELL2, PKP1, SLC2A5, OLFML2B, PUM3, NRN1, WTAP, PUS7, TRAF3IP2, FOXC1, IGSF3, LRRC1, HECA, ETHE1,
PLXND1, BIK, BRINP1, HEBP2, SLC39A14, FAM13A, SERINC1, NOTCH3, ACKR3, NEAT1, NEFM, PITX1, RELB, CRYAB, TCF20, ACOT13, ADCY1, JUP, POLR2D, PKM, ANGPTL4, STEAP3, SDCBP, RNF128, DYNC1I1,
PAX5, DSC2, PLPP3, SHOX2, PODXL, PRSS23, HBP1, SOD2, MAFB, MTCH1, MEST, TGFBI, IL1RN, DCLK1, PLXNA1, CCN3, C1QA, LHFPL2, HMGCS2, KCTD5, STAM, HOPX, BTF3P11, WSB2
